Organism: Homo sapiens
Source: Enrichr library LINCS L1000 Chem Pert
Set type: genes differentially expressed after treatment with a drug or compound
Resource: https://clue.io/

Up-regulated or higher (23):
AKR1B1 AMPD1 CARMIL1 CLDN15 CROCC CYP51A1 DGKG DMWD EN1 EPOR FKBP8 GOLGA1 HOMER2 JPT2 KIF5C NABP1 NIPSNAP1 NUSAP1 PHGDH SH3BP5 SLC5A6 SPAG7 URI1

Down-regulated or lower (29):
- HK1 (hexokinase 1)
- REEP4 (receptor accessory protein 4)
- RPA1 (replication protein A1)
- TRAM2 (translocation associated membrane protein 2)
- CDK10 (cyclin dependent kinase 10)
- CBLL1 (Cbl proto-oncogene like 1)
- PPFIBP2 (PPFIB scaffold protein 2)
- NUP188 (nucleoporin 188)
- PKLR (pyruvate kinase L/R)
- IL1B (interleukin 1 beta)
- SGF29 (SAGA complex associated factor 29)
- CAPN1 (calpain 1)
- HAB1
- ECEL1 (endothelin converting enzyme like 1)
- CTTN (cortactin)
- FH (fumarate hydratase)
- ID4 (inhibitor of DNA binding 4)
- GALE (UDP-galactose-4-epimerase)
- ADAM20 (ADAM metallopeptidase domain 20)
- PPIA (peptidylprolyl isomerase A)
- CNOT8 (CCR4-NOT transcription complex subunit 8)
- MBNL2 (muscleblind like splicing regulator 2)
- KIAA0753 (KIAA0753)
- CD40 (CD40 molecule)
- KEAP1 (kelch like ECH associated protein 1)
- RREB1 (ras responsive element binding protein 1)
- NPEPL1 (aminopeptidase like 1)
- KCNK15 (potassium two pore domain channel subfamily K member 15)
- ISL1 (ISL LIM homeobox 1)

Gene list: CPC014 HEPG2 6H-ct-incb-10.0
